Organism: Homo sapiens
Source: Harmonizome dataset LINCS L1000 CMAP Signatures of Differentially Expressed Genes for Small Molecules
Set type: small molecule perturbation
Association: gene-small molecule associations by differential expression of gene following small molecule perturbation
Measurement: gene expression by L1000 assay

Increased expression (96):
PRKAR1A, H1-2, CALM1, ALDH2, G6PD, VSNL1, CDH1, RRAD, TSPAN13, C4BPA, CTH, H2BC4, NQO1, TGFBR2, H2BC9, H2AC6, JARID2, CADM1, MID1, MAGED1, TNC, COX6A1, CD81, MARCKSL1, LCN2,
LBH, CD24, PEG10, OXSR1, MMP10, ATP1B1, AKR1B10, C14orf132, EPHX1, ZFP36, SPINT2, SNAP25, UCP2, LAGE3, CPA3, SELENOP, PCDH9, WASHC4, ID4, CPD, AKR1C2, KCNK3, MUC5B, DUSP10, ID2,
FOSB, KRT15, WDTC1, SST, H2BC7, SSR4, SIK1, 1060P11.3, PAPSS1, CAPG, BTG1, GPATCH8, NEFH, TSPAN8, H2BC6, MGP, UCHL1, BTG2, CYBA, AHNAK2, BBLN, ANKRD10, TLE1, AKR1C1, H2BC12,
TRIB2, DDX3Y, H2BC12L, DNAJC6, OSBPL10, PBX3, PLPP3, TAX1BP3, H2BC5, BNIP3, RPS4Y1, AKR7A2, CALCA, TXNRD1, FXYD6, GPX2, CEMIP2, PPP2R5A, ATF3, DUSP5, EPHA3

Decreased expression (101):
- SLC16A1 (solute carrier family 16 member 1)
- MT1E (metallothionein 1E)
- SHCBP1 (SHC binding and spindle associated 1)
- CXCL14 (C-X-C motif chemokine ligand 14)
- PTX3 (pentraxin 3)
- HMGCS2 (3-hydroxy-3-methylglutaryl-CoA synthase 2)
- HOXC6 (homeobox C6)
- FHL1 (four and a half LIM domains 1)
- IGHM (immunoglobulin heavy constant mu)
- SLC1A1 (solute carrier family 1 member 1)
- INHBA (inhibin subunit beta A)
- HSPD1 (heat shock protein family D (Hsp60) member 1)
- GRWD1 (glutamate rich WD repeat containing 1)
- IFITM2 (interferon induced transmembrane protein 2)
- SRSF6 (serine and arginine rich splicing factor 6)
- CYBB (cytochrome b-245 beta chain)
- ELOVL6 (ELOVL fatty acid elongase 6)
- LPL (lipoprotein lipase)
- ZNF91 (zinc finger protein 91)
- MOK (MOK protein kinase)
- STC2 (stanniocalcin 2)
- DRAM1 (DNA damage regulated autophagy modulator 1)
- TAF9 (TATA-box binding protein associated factor 9)
- FSD1 (fibronectin type III and SPRY domain containing 1)
- ACOT9 (acyl-CoA thioesterase 9)
- PLBD1 (phospholipase B domain containing 1)
- PTH2R (parathyroid hormone 2 receptor)
- PRKACB (protein kinase cAMP-activated catalytic subunit beta)
- PCLAF (PCNA clamp associated factor)
- ACAT1 (acetyl-CoA acetyltransferase 1)
- GBP2 (guanylate binding protein 2)
- ADAM12 (ADAM metallopeptidase domain 12)
- HSPB1 (heat shock protein family B (small) member 1)
- MT1F (metallothionein 1F)
- TPBG (trophoblast glycoprotein)
- PLAT (plasminogen activator, tissue type)
- IL13RA2 (interleukin 13 receptor subunit alpha 2)
- MAGEA6 (MAGE family member A6)
- IFITM3 (interferon induced transmembrane protein 3)
- ALOX5 (arachidonate 5-lipoxygenase)
- ZNF83 (zinc finger protein 83)
- GUCY1A1 (guanylate cyclase 1 soluble subunit alpha 1)
- PON2 (paraoxonase 2)
- IGKC (immunoglobulin kappa constant)
- TIMP1 (TIMP metallopeptidase inhibitor 1)
- SORBS3 (sorbin and SH3 domain containing 3)
- TLR4 (toll like receptor 4)
- HOXA5 (homeobox A5)
- EFEMP1 (EGF-like fibulin extracellular matrix protein 1)
- JADE2 (jade family PHD finger 2)
- NDUFAF4 (NADH:ubiquinone oxidoreductase complex assembly factor 4)
- VDAC1 (voltage dependent anion channel 1)
- MAGEA3 (MAGE family member A3)
- VSIG4 (V-set and immunoglobulin domain containing 4)
- CYTIP (cytohesin 1 interacting protein)
- RSL1D1 (ribosomal L1 domain containing 1)
- EVI2A (ecotropic viral integration site 2A)
- ANK3 (ankyrin 3)
- AMD1 (adenosylmethionine decarboxylase 1)
- IFRD2 (interferon related developmental regulator 2)
- COL4A1 (collagen type IV alpha 1 chain)
- LRRFIP1 (LRR binding FLII interacting protein 1)
- PPIF (peptidylprolyl isomerase F)
- ESF1 (ESF1 nucleolar pre-rRNA processing protein)
- POLE2 (DNA polymerase epsilon 2, accessory subunit)
- PSMB8 (proteasome 20S subunit beta 8)
- CLEC2B (C-type lectin domain family 2 member B)
- SNX10 (sorting nexin 10)
- COL3A1 (collagen type III alpha 1 chain)
- SRGN (serglycin)
- UTP14A (UTP14A small subunit processome component)
- PLIN2 (perilipin 2)
- GPM6A (glycoprotein M6A)
- ARPP19 (cAMP regulated phosphoprotein 19)
- CCNB1IP1 (cyclin B1 interacting protein 1)
- PCOLCE (procollagen C-endopeptidase enhancer)
- BAALC (BAALC binder of MAP3K1 and KLF4)
- KRT18 (keratin 18)
- EVI2B (ecotropic viral integration site 2B)
- F13A1 (coagulation factor XIII A chain)
- ABAT (4-aminobutyrate aminotransferase)
- PXDN (peroxidasin)
- CD163 (CD163 molecule)
- IRAK3 (interleukin 1 receptor associated kinase 3)
- VCAN (versican)
- CDC42 (cell division cycle 42)
- GLIPR1 (GLI pathogenesis related 1)
- DAXX (death domain associated protein)
- GLUL (glutamate-ammonia ligase)
- ACAA2 (acetyl-CoA acyltransferase 2)
- SLC39A8 (solute carrier family 39 member 8)
- CTSS (cathepsin S)
- FLT3 (fms related receptor tyrosine kinase 3)
- SLC2A5 (solute carrier family 2 member 5)
- HSPE1 (heat shock protein family E (Hsp10) member 1)
- POSTN (periostin)
- SDC4 (syndecan 4)
- MS4A4A (membrane spanning 4-domains A4A)
- LOX (lysyl oxidase)
- SPR (sepiapterin reductase)
- PYCR1 (pyrroline-5-carboxylate reductase 1)

Gene set: BRD-K08109215_I-BET_A375_24_h_3.33_um
